Set: Lapatinib ditosylate_SW1417
Species: Homo sapiens
Database: Harmonizome dataset Tahoe Therapeutics Tahoe 100M Perturbation Atlas
Description: Lapatinib ditosylate perturbation in SW1417 cell line (Tahoe Therapeutics)
Set type: drug perturbation
Association: gene-drug perturbation associations by differential expression of gene following drug perturbation
Measurement: gene expression by RNA-seq

Increased expression (100):
TPT1, ABTB2, RPS12, IFRD1, RPS3, MGAT5, FNDC3B, PTPRN2, RPL37A, GAPDH, RALY, RPL35A, NFAT5, CEMIP, SLC12A2, RPL13A, RPS25, RPS13, APLP2, RPL26, CEMIP2, YAP1, POLR2A, SDK1, NDRG1,
ANKHD1, TIMP2, INTS6, ANXA2, RAB7A, NCOA3, ARHGAP32, VMP1, RPS27A, HSPA8, SAMD4A, CTBP2, NKD1, SMAD3, ARHGAP26, HIVEP2, CUL3, ANKRD11, GOLGB1, RPLP2, RPS29, ATP1B3, DOCK4, RPL11, RPS21,
PTPRJ, ARIH1, BACE2, ZSWIM6, SPTAN1, RPS17, MKLN1, AGAP1, STX3, PICALM, RPL23, RALGAPA2, CDK13, EPS8, MED13L, SQSTM1, HUWE1, NEBL, RPL15, FAM107B, RPS11, SHB, SPTBN1, RPL7A, SLC38A2,
GNAS, MYO1E, NOS1AP, IFITM1, PCSK5, RPS8, NCEH1, RUNX1, PPP1R13B, HLA-B, GOLGA4, STT3B, CBFA2T2, RPL9, PPARD, ZC3HAV1, EXT1, WWC1, HNRNPA2B1, RPL28, OSBPL8, NABP1, ABHD5, IRS2, DYRK1A

Decreased expression (100):
PTMA YWHAZ TOP2A HSP90B1 CENPF PPDPF TPX2 MACC1 H1-0 RAD21 KRT18 MYOF RBM25 HSPA5 HSPD1 XPO1 GPSM2 CDC42BPA ASPH AHNAK MKI67 DIAPH3 ATAD2 PRKDC BCLAF1
SLC25A36 EIF2AK1 CST3 IRF2BP2 SMC4 SMARCC1 FRMD5 ARL6IP1 IER3 LOC102724023 CENPE S100A6 BZW1 PLAUR TUBB PPP2R2A KIF4A GARS1 CKAP5 CBX3 ITGB1 SGO2 DCBLD2 PDIA3 SVIL
NUSAP1 DNAJC2 HMGB1 BRCA1 NPEPPS LUC7L3 SLC20A1 RASAL2 KIF18A TMEM123 KLF10 RDX ZC3H15 KIF11 NPM1 MIS18BP1 NUCKS1 SEPTIN7 U2SURP CAPZA2 LOC112694756 CKAP2 SRRM1 EIF4G1 FANCC
GSTP1 CALM1 TAF1D RTKN2 AP3B1 CCNL1 R3HDM1 KIF14 CSE1L PRC1 PTBP2 CEP295 RSL1D1 LARS1 PNRC1 PKN2 PHIP BTG1 GART TCERG1 PTPN12 UACA PHLDB2 REL RPLP1
